Gene set: SETDB2
Species: Homo sapiens
Database: Harmonizome dataset CM4AI KOLF21J CRISPRi Gene Perturbation Atlas
Description: SET domain, bifurcated 2. Proteins that contain a SET domain, such as SETDB2, modulate gene expression epigenetically through histone H3 (see MIM 601128) methylation. SETDB2 is likely a histone H3 methyltransferase, as it contains both the active site and flanking cysteine residues required for catalytic activity (Zhang et al., 2003 [PubMed 12754510]).[supplied by OMIM, Mar 2008] (NCBI Entrez Gene Database, 83852)
Set type: gene perturbation
Association: gene-gene perturbation associations by differential expression of gene A following perturbation of gene B
Measurement: gene expression by RNA-seq

Increased expression (235):
CCER2 PRSS50 PNMA8B HNF1B ELFN2 LGALS4 CLDN16 CDRT15L2 P2RX1 SLC12A3 EVPL LRRC73 TMEM71 ZNF541 RUFY4 LHX2 DRC5 SYT5 QRFP LGALS14 MAPK11 CYP26C1 PDYN FGD2 PUS7L
HNF4A OR52H1 OR2A5 OAS1 ASB15 LRRD1 CSRP3 ELAVL4 KLRC4 INHBC FAM3D GUCA1C P2RY6 PLVAP CD274 KNG1 HSD3B2 ASB10 MYCT1 TAL2 RFPL3 NDUFA7 TDRD6 FSCN2 OR1L8
KCNJ9 GJB3 CCL5 TXNDC8 TEX13B GLUD2 GNAT3 PCDHB6 SOX18 ABHD16B OR10A4 SH2D6 FBXL8 OR1R1 STYXL2 CAVIN2 ROPN1L COXFA4L2 BNC1 FFAR1 RD3 KRT86 TAF9B NIBAN3 DEPP1
CIROZ WASL-DT NOTCH2NLB TRIM75 LY6L EZHIP CCDC197 BNIP5 GASK1B CYP2C9 C1QTNF9B LY6K OR11A1 CYP3A4 TMCO2 TVP23C CD79A ANXA13 IL31RA TNFRSF18 CCDC17 MYH15 RNF113B GATA2 ZG16B
HNF1A LTK BLNK C7 PLB1 BARX2 ARMS2 DMP1 CHRDL2 FOSB SPRN FBXO39 APOD LRCOL1 CCL27 IGFBP5 UBQLNL TOPAZ1 NTSR1 STMND1 TMEM88 NKPD1 KCNK15 IFNE LHB
NNMT PXT1 NUTM2F TNF GSTT2B CXCR6 PTGDR HSD11B1 EFCC1 GPR149 SERPINB2 CXorf58 SFTA2 GOLGA8Q CA5A SLC4A1 ITGB2 ZSCAN16 C22orf42 PCDHGA3 CCL15 MS4A8 ISL1 SAMD7 PTPN20
GOLGA8T HBM CRX F2 LRRIQ4 OR6J1 CPLX4 TDO2 BMP5 MYL4 CYP7A1 CSNK2A3 PMCH TMEM121 MISP SETSIP FAM81B ANXA2R MMRN1 LRRC10B PASD1 NEUROD1 MROH2B MEIG1 IL23R
OR5A1 DSPP ANKRD53 MUC6 SPMAP2L FZD2 MYL6B PLEKHA6 NUDT4B SLC25A32 LINS1 GNAI2 RAPGEF5 PALLD UBAP1L MRPS12 KIAA0930 HNRNPAB FOXP1 LIG1 WNK2 PDCL3 RPS6 MELK PORCN
H2AZ2 ZMYM5 EIF4E1B C5orf24 COX7B PLXNA3 GFRA2 MTCL2 MED22 CDCA5 TMEM198 COL14A1 LCORL PCLO R3HCC1L IFNGR1 NTS F2R SELENOO KAT8 CFAP97 POP4 SACM1L IKZF4 IRX4
PRCD CORT HSPB6 DNAI7 DYNAP GARRE1 DGCR6L USP47 SLC16A4 GSTM4

Decreased expression (99):
- NLRP14 (NLR family pyrin domain containing 14)
- C6orf163 (chromosome 6 open reading frame 163)
- PLGLB1 (plasminogen like B1)
- ABCC3 (ATP binding cassette subfamily C member 3)
- NHLH1 (nescient helix-loop-helix 1)
- GPX2 (glutathione peroxidase 2)
- FRK (fyn related Src family tyrosine kinase)
- ALPK2 (alpha kinase 2)
- PTK6 (protein tyrosine kinase 6)
- BMP3 (bone morphogenetic protein 3)
- IRF7 (interferon regulatory factor 7)
- NFE2 (nuclear factor, erythroid 2)
- GALNT15 (polypeptide N-acetylgalactosaminyltransferase 15)
- POTEJ (POTE ankyrin domain family member J)
- PSORS1C1 (psoriasis susceptibility 1 candidate 1)
- SHTN1 (shootin 1)
- AADACL3 (arylacetamide deacetylase like 3)
- CP (ceruloplasmin)
- LRRC72 (leucine rich repeat containing 72)
- PCDHB13 (protocadherin beta 13)
- TBX10 (T-box transcription factor 10)
- CHRNG (cholinergic receptor nicotinic gamma subunit)
- SCGN (secretagogin, EF-hand calcium binding protein)
- SPAM1 (sperm adhesion molecule 1)
- TMPRSS6 (transmembrane serine protease 6)
- VSTM2L (V-set and transmembrane domain containing 2 like)
- DDX42 (DEAD-box helicase 42)
- ARHGAP20 (Rho GTPase activating protein 20)
- CNGB1 (cyclic nucleotide gated channel subunit beta 1)
- SPHKAP (SPHK1 interactor, AKAP domain containing)
- STAB1 (stabilin 1)
- GPR150 (G protein-coupled receptor 150)
- TMEM132D (transmembrane protein 132D)
- ERICH6B (glutamate rich 6B)
- MYF6 (myogenic factor 6)
- ACP3 (acid phosphatase 3)
- AOC3 (amine oxidase copper containing 3)
- SCRN1 (secernin 1)
- C1orf202 (chromosome 1 open reading frame 202)
- OAF (out at first homolog)
- POGZ (pogo transposable element derived with ZNF domain)
- PRSS51 (serine protease 51)
- SPOCK2 (SPARC (osteonectin), cwcv and kazal like domains proteoglycan 2)
- TTLL6 (tubulin tyrosine ligase like 6)
- PCMT1 (protein-L-isoaspartate (D-aspartate) O-methyltransferase)
- BUD23 (BUD23 rRNA methyltransferase and ribosome maturation factor)
- B4GALT6 (beta-1,4-galactosyltransferase 6)
- DPM2 (dolichyl-phosphate mannosyltransferase subunit 2, regulatory)
- GSTA4 (glutathione S-transferase alpha 4)
- TMEM39A (transmembrane protein 39A)
- UCK2 (uridine-cytidine kinase 2)
- GPER1 (G protein-coupled estrogen receptor 1)
- CATSPERT (catsper channel auxiliary subunit tau)
- CD38 (CD38 molecule)
- AIMP1 (aminoacyl tRNA synthetase complex interacting multifunctional protein 1)
- TEN1 (TEN1 subunit of CST complex)
- TMIE (transmembrane inner ear)
- KCNQ5 (potassium voltage-gated channel subfamily Q member 5)
- APOM (apolipoprotein M)
- RFX7 (regulatory factor X7)
- DAG1 (dystroglycan 1)
- MYD88 (MYD88 innate immune signal transduction adaptor)
- TMEM220 (transmembrane protein 220)
- SPRING1 (SREBF pathway regulator in golgi 1)
- GFPT1 (glutamine--fructose-6-phosphate transaminase 1)
- HIGD2A (HIG1 hypoxia inducible domain family member 2A)
- KIF5C (kinesin family member 5C)
- RGPD2 (RANBP2 like and GRIP domain containing 2)
- LIMS1 (LIM zinc finger domain containing 1)
- KNTC1 (kinetochore associated 1)
- ACTN3 (actinin alpha 3)
- FNDC7 (fibronectin type III domain containing 7)
- ELOVL2 (ELOVL fatty acid elongase 2)
- ITFG1 (integrin alpha FG-GAP repeat containing 1)
- COCH (cochlin)
- RBM12B (RNA binding motif protein 12B)
- PPM1H (protein phosphatase, Mg2+/Mn2+ dependent 1H)
- KRT10 (keratin 10)
- MTCP1 (mature T cell proliferation 1)
- MAL2 (mal, T cell differentiation protein 2)
- PIK3CA (phosphatidylinositol-4,5-bisphosphate 3-kinase catalytic subunit alpha)
- KIF4A (kinesin family member 4A)
- ARMCX4 (armadillo repeat containing X-linked 4)
- AP1S3 (adaptor related protein complex 1 subunit sigma 3)
- NCOA3 (nuclear receptor coactivator 3)
- KIAA0408 (KIAA0408)
- SORBS2 (sorbin and SH3 domain containing 2)
- TULP4 (TUB like protein 4)
- GCN1 (GCN1 activator of EIF2AK4)
- ITIH5 (inter-alpha-trypsin inhibitor heavy chain 5)
- SNX10 (sorting nexin 10)
- GRIK4 (glutamate ionotropic receptor kainate type subunit 4)
- BEST1 (bestrophin 1)
- SNPH (syntaphilin)
- ITIH4 (inter-alpha-trypsin inhibitor heavy chain 4)
- DDAH1 (dimethylarginine dimethylaminohydrolase 1)
- CTTNBP2 (cortactin binding protein 2)
- MARS1 (methionyl-tRNA synthetase 1)
- IL20RA (interleukin 20 receptor subunit alpha)
